CPC006 HCC515 6H-BRD-K66792149-11.1
Homo sapiens, Enrichr library LINCS L1000 Chem Pert

Set type: genes differentially expressed after treatment with a drug or compound
Resource: https://clue.io/

Up-regulated or higher (48):
UTP14A, BRCA2, KCNH4, SH3BP5, ASRGL1, KCNJ14, CLTB, BTF3P11, CEP76, COPZ2, PWP1, APOE, ATP6V1C1, AP2S1, KRT31, ABCA6, NUP210, AKR1B1, SLC27A3, KARS1, ABCA5, AMDHD2, NR0B2, ALG8, BAZ2A,
PTK2B, CDHR1, AOX1, LRBA, JPT2, HOMER2, ITGA7, NPHS1, UBQLN2, HNF4G, HLA-DRA, CTBP2, APMAP, ZKSCAN5, APOC4, CCDC30, ETS2, CDC40, PCLAF, HDC, ACKR4, C5, XPNPEP2

Down-regulated or lower (24):
ALDH9A1, ALDOA, ALOX5AP, ANK1, CAD, CASKIN2, CD63, CDK10, CLEC16A, CLEC1B, CLEC2B, CSGALNACT2, CTNNA2, DENR, DTNA, EHD1, EIF3M, HAVCR1, PDE4DIP, RETREG2, STAT5B, SYP, ZNF787, ZNHIT3
